Gene set: IRF8
Species: Homo sapiens
Database: Harmonizome dataset CM4AI KOLF21J CRISPRi Gene Perturbation Atlas
Description: interferon regulatory factor 8. Interferon consensus sequence-binding protein (ICSBP) is a transcription factor of the interferon (IFN) regulatory factor (IRF) family. Proteins of this family are composed of a conserved DNA-binding domain in the N-terminal region and a divergent C-terminal region that serves as the regulatory domain. The IRF family proteins bind to the IFN-stimulated response element (ISRE) and regulate expression of genes stimulated by type I IFNs, namely IFN-alpha and IFN-beta. IRF family proteins also control expression of IFN-alpha and IFN-beta-regulated genes that are induced by viral infection. [provided by RefSeq, Jul 2008] (NCBI Entrez Gene Database, 3394)
Set type: gene perturbation
Association: gene-gene perturbation associations by differential expression of gene A following perturbation of gene B
Measurement: gene expression by RNA-seq

Increased expression (181):
DKK2 SHCBP1L XCL1 MSC DMRTC1B SLC16A6 LRRC52 ACVR1C PDYN NXPH4 ALOX15 OR52H1 USP26 FAM167B CARD18 FGF23 FGF21 LRRD1 CA1 SLC39A4 TPSD1 CD226 PSD2 TSHR METTL21C
CCDC83 LEP OR6J1 SLC10A4 CHRNA10 ABCA4 CRYGC MISP C1GALT1C1L TMEM89 PRSS36 KCNE4 PTGER4 PDE6A ZNF285 FOLR1 FMO1 ASB11 CLDN16 CLDN18 OTOF BNIP5 CFAP97D1 TEX13C TEX13D
H2BC8 LOC122526780 LINC02798 SPEGNB EPCIP SPMIP10 CIMIP2B SPMAP2L TAF9B ANO3 ACSL5 SIX2 COL19A1 WEE2 CATSPERH PCDHA3 IFIT2 ITK FCGR2A OR2AT4 NPNT SH3TC2 MYOT EXOC3L1 IL1R2
GPR132 HNF1B TMEM190 GOLGA6L25 IL33 GSDMA KLF4 TBC1D10C MRAP ENTPD3 MUCL1 MUC15 ALOXE3 VWA3A FAM163A CYP2A6 KRTAP5-11 APLNR IGFBP7 OTC ZDHHC11B HHLA2 DPRX CTAGE9 C8orf89
KLK12 HLA-G KCNA7 ADCY4 CPN2 ETV3L PPP1R27 SMPD1 GCNT3 RBBP8NL MOBP FBXO43 CFAP47 ITGB3 CRHBP SDS INSM1 HAND2 LYPD5 MAGEA2B GP1BB PRRX1 CMPK2 LST1 EPN3
LRRC74B TMPRSS12 KCNJ15 LRRC38 TMEM45B ITPKA POTEJ CYP2C19 OR14A16 OR11G2 PAQR6 ALAS2 CHRFAM7A TMEM215 CIDEA MST1 ACKR2 TMEM86A ADIRF SP100 CHAD AMER2 SPEF2 NOL12 NOP14
QRSL1 FADS2 SP140 LINS1 LEMD2 GREP1 ERBB4 MYADML2 GMFG INMT FHIP2B RTN4IP1 SH3GLB1 ENDOV CFL2 CMC4 EEIG2 OVCH1 OSBPL7 GLIS3 WDR4 BTRC NT5M TTC38 MYO1C
SF3B1 IDNK GPM6B LRAT MID1IP1 STK39

Decreased expression (93):
OR2A42 DERL1 CNDP1 GRM2 DCST1 ADGRG1 ACAN TFPI FUT4 BARX1 B3GNT3 NPIPA5 FOXJ1 SHC2 NIPSNAP3B AKAP5 OAS3 FNDC7 TLE6 SHISA7 KCNIP2 YY2 RBM46 ITGAL PPP2R5B
SPDYE10 H4C14 MROH9 DENND1C LRRC19 H4C11 SDR42E2 ZNF835 CCDC194 FAM50A ABHD15 CNOT10 NGFR ELN MINDY1 MARCHF8 CERCAM PIK3R5 LARP4B PNMA8A RTP1 DENND3 LMO2 C2CD4C METTL8
PCDHB16 CEP85 TMED2 SYNE2 FNDC5 GPAM LIPA ADAMTS4 GABRQ GET1 MFSD1 MYO5C LSM11 TMEM200B METTL4 B3GLCT TMEM154 ACBD4 NOMO1 S1PR1 TMEM33 SPMIP4 ATG7 STOX2 MIB1
CCDC142 KIAA1549L PDLIM5 FAM161A VWA1 SH2D3C UTP14A CCDC124 HEXIM2 MFAP1 SFMBT1 SLC9A9 FAM3C PCED1A MRPL30 RAB37 MAP4K2 ELOVL2
